Organism: Homo sapiens
Source: Harmonizome dataset LINCS L1000 CMAP Signatures of Differentially Expressed Genes for Small Molecules
Set type: small molecule perturbation
Association: gene-small molecule associations by differential expression of gene following small molecule perturbation
Measurement: gene expression by L1000 assay

Increased expression (188):
ASNS, SFN, KRT7, S100A9, OPN3, KRT6B, ADO, AARS1, CEP15, DDB2, KRT16, FAS, NFIL3, CYP1B1, SESN1, BTG2, MARS1, SERPINA1, 1060P11.3, CARS1, DUSP1, RPS27L, APLP2, COL15A1, GADD45A,
SRGN, PCK2, H2AC6, CD55, FA2H, PMAIP1, KRT14, DRAM1, TERF2IP, CLDND1, S100A14, SHMT2, RCAN1, TGFBI, FNTA, WARS1, CHIC2, TMEM45A, EMP1, IER5, EPRS1, S100A12, TNFRSF10B, NCOA4, AKT3,
HLA-DQA1, SEMA3C, HERPUD1, KRT23, DYNLT3, ANXA3, ETS2, MMP12, RGCC, SERINC5, F2RL1, KRT17, TGFA, FHL2, NUPR1, MME, MAP1LC3B, CDK7, RGS2, PSAT1, PELI1, ATF4, SCNN1A, TPD52, FCN1,
KRT81, GATA3, PHLDA2, TXNRD1, DDIT3, BIRC2, SGK1, RSL24D1, KLF4, BIRC3, STAR, EFEMP1, S100A8, TUFT1, XBP1, RELB, DUSP14, DNAJB9, CLC, SLC3A2, SH3GLB1, CA2, LMO4, GPRC5A, EGR2,
TMED10, SERINC1, BTG3, TRIM22, TNFSF4, CCNG2, SOCS2, CLIC4, SLC7A11, TJP1, CEMIP, CEBPG, HSPA13, PALLD, CHST15, NFKBIA, NAP1L1, COL1A1, ATF3, COL5A2, PDCD4, GOLGA8B, DST, CDKN1A, RIOK3,
BTG1, RABGGTB, FXYD3, HBB, MCL1, DSG3, CADM1, CHAC1, GREM1, IGFBP5, LAMP3, TMEM123, FLNB, SNAI2, SERPINB9, IFRD1, OGT, SPRR1B, UFM1, ARHGEF2, DSP, SARS1, OLFM4, SERPINB7, NCF2,
VIM, DDIT4, EAPP, TARS1, N4BP2L2, SERPINE1, IARS1, CSF2RB, DDX21, FZD6, TACSTD2, SLC7A1, IL6ST, GARS1, SERPINB5, UBE2A, ARHGAP29, S100P, TAF1D, PLAGL1, CSTA, DHRS2, XIST, ADM, DUSP4,
INPP1, DCN, KRT6A, ANPEP, GFPT1, AREG, STC2, PSAP, CXCL8, SLC31A2, TCL1A, GOLT1B, SCGB2A2

Decreased expression (45):
ARHGDIB, AURKA, BCHE, BIN1, BIRC5, CCNA2, CCNF, CDC25B, CENPA, CLU, COA3, CP, CPNE1, CX3CR1, CYTL1, DLGAP5, FRZB, GNPDA1, GPRC5B, GUCY1A1, HSPA8, ITM2A, JMJD6, KCNMA1, KIF20A,
LPCAT1, LPL, LPP, MAST2, NELL2, OLFM1, PCOLCE2, PIMREG, PLK1, PLTP, PTGS1, QPRT, SMARCD2, SNRNP25, TBC1D16, TENT5C, TLE1, TRIM14, TSPAN4, UBE2C

Set: BRD-M86331534_BJM-ctd2-9_HCT116_6.0_h_10.0_um
